# CPC014 SKB 24H-BRD-K25979535-10.0

Organism: Homo sapiens
Source: Enrichr library LINCS L1000 Chem Pert
Set type: genes differentially expressed after treatment with a drug or compound
Resource: https://clue.io/

Up-regulated or higher (37):
ADAM10, AKR1C1, RAB11FIP2, RBCK1, ITGB3, PNLIPRP2, ATP6V0E1, ST3GAL6, ATP6V1E1, BABAM2, ADRB2, EPS8, HEMK1, REEP4, CD40, PMPCA, WNT7A, ATP1B2, ARSL, IDH3A, NTRK2, ARFIP1, B4GALT1, CDH19, SOX11,
NUP153, AICDA, ATXN7L1, NPBWR2, RARB, GTF2E2, AGAP2, NR2F6, MTMR7, NPEPL1, PKLR, WSB2

Down-regulated or lower (38):
ELK4, CHRNG, CCKAR, ALDOA, NPM1, CR2, LAMB4, CLEC1B, IGHM, SYNRG, EHD2, MTCL1, MAPK14, SOX4, NR4A3, ACSF2, DSP, CEBPZ, YME1L1, ALDH9A1, NR0B1, CCNB1, FASTKD5, TM2D3, PLEKHH3,
NR3C1, NR0B2, HUS1, NPRL3, COLQ, NRG1, ABI2, TFEB, C2CD5, AAK1, NPM3, GNPAT, RUSF1
